Set: Genes Up-Regulated In CAG Length-Dependent Genes In 10 Mon Mouse Cortex PMID26900923
Species: Homo sapiens
Database: Enrichr library HDSigDB Human 2021
Study: PMID:26900923
Set type: gene signatures collected for Huntington's disease research
Resource: https://www.hdinhd.org/

Genes (732):
ABCA1, ABCA2, ABCA7, ABCA8, ABCD4, ABL1, ACOT7, ACOX3, ACY3, ADA, ADAM18, ADAMTS20, ADCY3, ADCYAP1, ADGRB3, ADGRG2, ADNP, AFF4, AFMID, AIM2, ALOXE3, AMBRA1, AMFR, ANAPC1, ANAPC2,
ANAPC5, ANKFY1, ANKRD13A, ANKRD27, ANKRD44, ANLN, ANTXR2, ANXA5, AP1M1, APLP2, APOD, APOL1, APOL2, APOL3, APOL4, ARFGAP3, ARHGEF10, ARID5B, ARL10, ARL4C, ARL5C, ARMCX1, ARMCX4, ARMCX5, ARMCX5-GPRASP2,
ARRDC1, ARRDC2, ARSB, ASL, ASXL3, ATAD2B, ATAT1, ATG2B, ATG9A, ATG9B, ATL3, ATP10B, ATP11A, ATP6V0A1, ATP8B5P, ATXN1L, ATXN7L1, B4GALT5, BAG2, BBX, BCL2L11, BEAN1, BEX4, BFSP1, BRIP1,
BUB3, C7, CADM3, CADPS, CAPN10, CAPN12, CAPN5, CARHSP1, CAV2, CBLB, CBX4, CBX8, CCDC136, CCDC71, CCDC71L, CCDC85A, CD82, CDC45, CDH10, CDH15, CDH18, CDH2, CDH7, CDH8, CDKL3,
CDYL, CENPL, CEP120, CEP135, CEP152, CEP164, CEP170, CEROX1, CERT1, CHD3, CHDH, CHL1, CHM, CHML, CHRNA4, CHRNB2, CHTF18, CIDEA, CILK1, CITED2, CLCN6, CLCN7, CLDN14, CLIP3, CLPB,
CLVS2, CNNM3, CNTN6, COG1, COG5, COL12A1, COL5A3, COL6A2, COPG2, CORO1C, CORO7, CPNE8, CPOX, CR1, CR1L, CRACD, CRMP1, CRYBB3, CSF1, CSMD3, CSRNP3, CXXC4, CYB5R2, CYBC1, CYP27A1,
CYP2J2, CYP4X1, CYTH1, DBNDD1, DCC, DCDC2, DCLK2, DDB1, DDHD2, DDX25, DDX3X, DDX3Y, DDX5, DEF8, DENND1A, DENND2B, DENND4A, DEPP1, DGKA, DGKD, DGKE, DHRS1, DHX37, DIS3L2, DISP2,
DIXDC1, DLX4, DNAJC14, DNAJC27, DNAJC6, DNASE1L1, DOCK9, DPYSL3, DPYSL5, DRC4, DUBR, ECHDC2, EDA2R, EDEM1, EDIL3, EFHC2, EFNB2, EHBP1, ELAC1, ELAVL3, ELOA, EMD, EMILIN2, EML1, EN2,
ENKUR, ENOX2, ENPP3, ENPP6, EPC1, EPHA4, EPM2A, ERAP1, ERCC3, ERN2, ETV1, EVI2A, EWSR1, EXOC2, EXOC7, EYA4, F8, FAH, FAHD2A, FAHD2B, FAM117B, FAM120C, FAM124A, FAM149A, FAM219B,
FAM24A, FAM24B, FAM53C, FANCC, FAT1, FAT4, FBN1, FBXL5, FBXO21, FECH, FEM1A, FGD3, FGF1, FGF10, FGFR4, FHOD3, FIBIN, FKBP14, FKBP1B, FLII, FLNC, FLOT2, FNIP2, FOLH1, FOLH1B,
FOXM1, FOXO4, FRY, FSBP, FTO, FUNDC2, FUS, GAB2, GAB4, GAK, GALNT6, GART, GBX2, GCLC, GDF10, GDI1, GID4, GJB1, GLRA3, GNA11, GNE, GNG11, GNG4, GNPTAB, GNS,
GOLGA2, GOSR1, GOT1, GPATCH2L, GPD1L, GPD2, GPI, GPR85, GPRASP1, GPRASP2, GRID2, GRK4, GRK6, GSTCD, HCN3, HGSNAT, HHIP, HIRA, HK1, HMG20A, HNRNPL, HNRNPR, HOOK2, HP1BP3, HSDL1,
HSPB3, HTR5A, IAH1, IFIT2, IGSF10, IL12RB1, IL17B, IL17RB, INPP1, INSM1, IPO13, IRF7, IRGM, ISLR2, ISOC1, ISY1, ISY1-RAB43, ITGB4, ITK, JAKMIP1, JAKMIP3, KANSL1, KAT5, KCNE5, KIAA1671,
KIAA1958, KIDINS220, KIF16B, KIF1A, KIF3C, KISS1R, KIZ, KLC1, KLHL1, KLHL5, KMT5B, KPTN, L1CAM, LAD1, LAMA2, LAMA4, LCP1, LCTL, LETM2, LGALS8, LHFPL2, LIN28B, LRIG2, LRP1B, LRRN1,
LRRN3, MACROD1, MAF1, MAGED2, MAGEE1, MAMLD1, MAN1B1, MAP4K4, MAPK8IP2, MARCHF1, MARCHF8, MARCKS, MASP1, MAST1, MCMBP, MCTP1, MECP2, MED12, MED23, MEIS1, MET, MFSD6, MGRN1, MID2, MIDEAS,
MIGA1, MIR100HG, MIR22HG, MLH3, MME, MNT, MOB3B, MREG, MRI1, MS4A1, MSH2, MTA3, MTDH, MTURN, MX1, MX2, MYBL1, MYBPC1, MYL6B, MYNN, MYO16, MYO1C, MYO1E, MYO1H, MYT1,
NACAD, NAGK, NALCN, NANOS2, NAP1L3, NARF, NBEA, NCOA1, NDE1, NEO1, NFE2L3, NFYA, NIBAN1, NIF3L1, NIPAL3, NOP14, NOPCHAP1, NPAT, NPBWR1, NPC1, NPHP1, NPLOC4, NTSR1, NUDCD3, NUDT4,
NUP133, NUP93, OCM, OCM2, OLFML2B, ONECUT1, ONECUT2, OSBPL5, OTUD7B, OXSR1, P2RX7, P4HA3, PABIR2, PAFAH1B3, PALLD, PARP12, PARP4, PASK, PAX2, PCDH10, PCDH11X, PCDH11Y, PCDH15, PCDH9, PCDHA10,
PCDHA7, PCDHA9, PCDHB5, PCDHGA10, PCDHGA11, PCDHGA3, PCDHGA9, PCDHGB6, PCDHGB7, PCED1A, PCNX1, PCYT1B, PDE1C, PDZRN4, PEG13, PHACTR4, PHC1, PHF2, PHF20, PIK3CD, PIK3R4, PKD1L3, PKD2, PLAGL2, PLB1,
PLCH1, PLD2, PLEKHM3, PLPP2, PLXNB3, PM20D2, PML, PNMA3, POFUT1, POGZ, POLE, POLR2A, POLR3B, POU4F1, PPEF1, PPP1R14C, PPP1R15A, PRDM8, PRKACB, PRKCQ, PRKDC, PROSER1, PRPS1, PRPSAP1, PRR5L,
PRRG1, PRSS16, PRUNE2, PSAT1, PSMB8, PSMD1, PSME1, PTPA, PTPDC1, PTPN20, PTPRN2, QSOX1, RAB11FIP5, RAB5B, RABGAP1, RAD18, RAD21, RAF1, RALBP1, RANBP17, RAPGEF1, RAPGEF6, RASGRF1, RBM12, RBMS1,
RC3H2, RCBTB2, RCC1, RDX, RFFL, RGMB, RGS13, RGSL1, RHBDD1, RHOU, RIC8A, RIMKLB, RIOK1, RIT2, RLIM, RNASEH2B, RNASEL, RNF130, RNF180, RNF31, ROBO2, RRM1, RRP15, RSPO3, RTKN2,
RUBCN, RUFY3, RXFP2, S1PR3, SAMD14, SAP30L, SAT2, SATB1, SAV1, SBF2, SCAPER, SCART1, SCG5, SCN7A, SCRN1, SEMA3A, SEMA3E, SEMA4D, SEMA6A, SENP1, SEPHS1, SERPINA3, SERPINB6, SERTAD2, SF3B3,
SFMBT2, SFRP1, SGSH, SH3TC2, SH3YL1, SIRT1, SKAP2, SLAMF8, SLC14A1, SLC19A3, SLC1A6, SLC22A1, SLC26A11, SLC2A9, SLC38A1, SLC44A2, SLC45A3, SLC6A15, SLC7A8, SLITRK3, SLITRK5, SMC1A, SMC2, SMOC1, SMYD3,
SMYD4, SND1, SNX11, SNX12, SNX4, SPATA16, SPHKAP, SPOCK3, SPP2, SPSB1, SRSF12, SS18L1, SSPOP, SSTR1, STAM2, STAT6, STIL, STIM1, STIMATE, STRN, SUV39H1, SV2A, SYNC, SYT10, TADA2B,
TAF4B, TAL1, TAOK3, TATDN2, TBATA, TBC1D20, TBC1D22B, TBC1D2B, TBKBP1, TCERG1, TCF12, TCP11L2, TELO2, TET2, TFR2, TGM3, TGS1, THBS2, THSD7A, TIMM22, TJP2, TLK1, TM7SF3, TMC3, TMCC3,
TMEM131L, TMEM165, TMEM171, TMEM192, TMEM196, TMEM200C, TMEM268, TMEM278, TMEM43, TMEM63C, TMEM8B, TMPRSS5, TMPRSS7, TNFRSF13C, TNNI1, TOB2, TOP3A, TP53, TPH2, TPK1, TPRG1L, TPRN, TPX2, TRAF6, TRAK2,
TRIM32, TRIP12, TRMT2B, TRNAU1AP, TRO, TRPC1, TRPV2, TRUB2, TSPAN18, TSPYL4, TTC17, TTC9, UBA1, UBE2O, USP11, USP25, USP47, USP48, VASH1, VASP, VPS11, VPS35L, VPS8, WDR59, WDR62,
WDSUB1, WIZ, WNT3, WT1, WWP2, XAF1, XPA, XPO6, XRRA1, ZBTB39, ZBTB4, ZCCHC12, ZCCHC14, ZCCHC18, ZFAND2A, ZFHX4, ZFP28, ZHX1, ZMPSTE24, ZNF275, ZNF296, ZNF341, ZNF488, ZNF503, ZNF516,
ZNF557, ZNF558, ZNF592, ZNF687, ZNF740, ZNF764, ZSCAN18
